Organism: Homo sapiens
Source: Enrichr library Sciplex Drug Perturbation Signatures 2025
Set type: genes differentially expressed after treatment with a drug or compound
Resource: https://jaspar.elixir.no/

Up-regulated or higher (497):
ABHD2, ABL2, ACACA, ACAP3, ACOT9, ADAMTS19, ADGRA3, ADGRV1, ADH5, AGAP3, AHI1, AK1, ALCAM, AMOTL2, ANKRD13D, ANXA2, ARHGAP1, ARHGEF3, ARID2, ARIH1, ARL3, ARMCX5-GPRASP2, ARSG, ASF1B, ATAD2,
ATAD2B, ATG7, ATIC, ATP2A3, ATP5F1C, ATRNL1, ATXN1, ATXN7, AUP1, B4GALT1, BABAM2, BAZ2B, BCAS3, BCL2L1, BLVRA, BRD8, BRIP1, C2CD3, CA2, CALCR, CALU, CAMK2G, CAMKMT, CAP1, CAPZA2,
CAV1, CCDC57, CCSER1, CCT4, CDCA4, CDK14, CDKAL1, CELF1, CEMIP2, CENPB, CENPP, CEP104, CEP350, CERCAM, CHST15, CLDN3, CLDN4, CLEC16A, CLIC4, CLSTN1, CNKSR3, COA1, COX5B, COX7A2, CPA6,
CPLANE1, CRY2, CSDE1, CTBP2, CTNND2, CTR9, CTSA, CTSD, CXXC5, DAG1, DAPK3, DCDC2, DDX17, DDX24, DDX59, DENND4A, DENND4C, DESI2, DHCR7, DIAPH2, DIP2B, DLG5, DNAH14, DNAJA1, DNASE1,
DNM2, DNMBP, DPH6, DSTN, ECPAS, EDEM3, EEF1D, EFR3B, EIF4E2, EIF4G3, ELOF1, ELP2, EMC3, EML1, EPS15, ERGIC3, ERI3, ERRFI1, ETF1, ETNK1, EYA2, EZR, FAM168B, FAM234A, FBXO34,
FGF12, FHIT, FIGN, FOXK2, FRA10AC1, FRMD4A, FXYD3, FZR1, G3BP1, GINM1, GINS1, GLCCI1, GLRA3, GMDS, GNGT1, GPBP1L1, GPC6, GPHRA, GPR137C, GPRC5A, GREB1, GRHL2, GSK3B, GTF2I, GTF3A,
HADHA, HCFC1R1, HELZ, HIF1A, HIPK3, HIVEP3, HMGCS1, HNRNPC, HNRNPH1, HOOK2, HS2ST1, HSPB1, IFI27, IFI6, IFITM3, IGBP1, IGFBP5, INO80, INTS1, IREB2, IRS2, ITFG1, ITPKC, ITPRID2, JAK2,
KALRN, KCTD13, KDM5A, KIAA1958, KIDINS220, KMT2C, KNL1, KPNB1, KRT18, KRT19, KRT8, KRT80, KRTAP11-1, LAMTOR1, LAPTM4B, LARGE1, LARP1, LCORL, LDLR, LGALS3, LGALS3BP, LITAF, LMAN2, LMNA, LMTK2,
LMX1B, LOC102724023, LONRF2, LPCAT3, LPGAT1, LPP, LRBA, LRCH1, LRCH3, LRP1B, LRP6, LSM14A, LTAP1, LURAP1L, LYPLA1, MACROD2, MADD, MAP3K1, MAP3K2, MAPK10, MAPK14, MAPRE1, MARK2, MAST4, MB21D2,
MCFD2, MEIS1, MELK, MGAT5, MIDEAS, MLPH, MNAT1, MORF4L1, MRPL52, MRPS18B, MRS2, MRTFA, MSH3, MSI2, MSL2, MTHFD1, MYH9, MYL6, MYO1E, MYO9A, NBEAL1, NCAPG2, NCKAP5, NCOA1, NCOA4,
NDRG3, NDUFAF6, NDUFB9, NECAB1, NEDD9, NFAT5, NFE2L1, NFX1, NHERF1, NINL, NLK, NMD3, NOL10, NONO, NOS1AP, NPNT, NPR2, NR4A1, NR4A3, NRG3, NRIP1, NT5C2, NUCB2, NUDCD3, NUP214,
OSBPL1A, OSGIN2, OXA1L, PACS1, PAIP1, PALLD, PAN3, PARD3, PATJ, PBLD, PCBP2, PCDHB16, PCMTD1, PCSK7, PDCD4, PDXDC1, PFDN4, PGR, PHACTR4, PHB1, PHF20, PI4KB, PIK3C2A, PIP5K1A, PKM,
PLEC, PLEKHA6, PLEKHF2, PLIN4, PLOD2, PLXDC2, PMEPA1, POC1B, POLR2A, PPFIA1, PPIB, PPL, PPM1D, PPP2R2A, PPP2R5A, PPP2R5C, PRC1, PREX1, PRKCA, PRKRA, PRPF6, PSMA2, PSMB5, PTBP1, PTBP3,
PTPN13, PWWP2A, QKI, RAB10, RAB11FIP1, RAB3GAP1, RAB40C, RABEP1, RABEP2, RABGAP1L, RAD51B, RALGPS1, RARS2, RBM23, RBM3, RDX, REEP5, RERE, REV3L, RGS17, RHOBTB3, RHPN2, RNASEH2A, RNF168, RNF19A,
RNF213, RPL37A, RPS25, RPS29, RPS5, RPS6KA5, RXRA, S100PBP, SACK1B, SBF2, SCAF11, SCARB1, SCUBE2, SEC23IP, SEC63, SELENOI, SENP2, SERINC5, SF3B3, SGMS1, SGPP1, SH3BP5, SIRT7, SKAP2, SKP1,
SLC22A23, SLC24A3, SLC25A25, SLC25A29, SLC25A43, SLC30A5, SLC35E1, SLC44A2, SLC7A2, SLC7A6, SMAD3, SMIM7, SMURF2, SMYD3, SNX29, SNX6, SORCS1, SPATS2, SPC24, SPIRE1, SPOP, SPOPL, SPPL2A, SPRED2, SPTBN1,
SREK1, SRGAP1, SRSF4, SSBP2, ST3GAL2, STAG2, STC2, STK38, STK38L, STUB1, STX12, STX16, SULF2, SUPT3H, SWT1, SYT7, TACC1, TAF13, TBC1D22A, TBC1D5, TBC1D8, TBL1XR1, TFDP2, TICRR, TK1,
TM9SF3, TMCC1, TMED5, TMEM109, TMEM117, TMEM120B, TMEM123, TNFRSF10B, TOM1L2, TPD52, TPM1, TPM4, TRAP1, TRERF1, TRIM33, TRIM37, TRIM66, TRMT112, TRUB2, TTC27, TTC7A, TUBD1, TUBGCP4, TUFT1, TXLNA,
TXNDC16, UBC, UBE2B, UBE3D, UBE4B, UBL4A, UFL1, UGDH, UHRF1, ULK4, UNK, UQCRC2, USP14, USP25, VAV3, VMP1, VPS13B, VRK2, VWA8, WAC, WARS1, WASL, WDFY3, WDR20, WDR70,
WWOX, WWP1, XBP1, XIAP, XPR1, XXYLT1, YES1, YWHAE, YWHAZ, ZBTB11, ZBTB25, ZCCHC8, ZDHHC17, ZDHHC20, ZDHHC24, ZMYM2, ZNF195, ZNF280C, ZNF367, ZNF708, ZNF79, ZNFX1

Down-regulated or lower (499):
ABCA12, ABI2, ABR, ABTB2, ACAP2, ACBD6, ACTG1, ACTN4, ADIPOR1, ADNP, AGO2, AGR2, AKAP13, AKAP9, ALG3, ALG8, ALMS1, ANK3, ANKRD11, ANKRD17, ANKS1A, ANO6, ANP32B, AP2S1, APBB2,
APPBP2, ARHGAP12, ARHGEF10L, ARHGEF7, ARL6IP1, ARL8B, ASAP2, ASCC3, ASH1L, ASPM, ATF5, ATF7IP, ATG2B, ATP2A2, ATP5MG, ATP9A, ATRX, AURKA, BAZ1B, BCAS4, BCL2, BCLAF1, BDP1, BIRC6, BMP7,
BOD1L1, BPTF, BRCA1, BRCA2, BRD4, BRWD1, BTRC, CA12, CAMSAP2, CAPNS1, CAPZB, CASK, CBFA2T3, CBFB, CBX3, CCAR1, CCND1, CCNF, CCNT1, CCT3, CCT5, CD24, CD63, CDC42BPB, CDC73,
CDH15, CDH18, CDT1, CELSR2, CENPE, CENPF, CERT1, CLASP1, CLSTN2, CLTA, CLTC, CNOT4, CNTRL, COL4A5, COPE, COX4I1, COX6C, COX8A, CRK, CSE1L, CUEDC1, CYB561, DAAM1, DBNDD1, DCAF7,
DCTN4, DDI2, DDX42, DDX6, DENND5B, DFFA, DIAPH1, DICER1, DIDO1, DIP2A, DIP2C, DLC1, DLGAP3, DNAAF9, DNAJB1, DNAJC5, DNAJC7, DNASE2, DNMT1, DOCK6, DOCK7, DPP8, DSPP, DST, DTNA,
DYNC1H1, E2F3, EEF1A1, EEF1A2, EEF1B2, EEF2, EIF2AK2, EIF2S1, EIF3A, EMP2, ENO1, EPS15L1, EPS8, ERBB4, ESR1, EXOC4, FAM120A, FAM120B, FAM193B, FASN, FBXO11, FGF13, FHIP2A, FKBP15, FNBP4,
FNDC3B, FOXA1, FOXK1, FUS, FYCO1, GAB2, GAN, GAS2L3, GATA3, GFPT1, GFRA1, GIGYF2, GNA12, GNAQ, GNAS, GOLGA4, GOLGB1, GSE1, GULP1, H1-10, H2AJ, H3-3B, HADHB, HDGFL3, HDLBP,
HEATR6, HERC1, HIBCH, HIPK1, HIPK2, HMGN1, HNRNPU, HNRNPUL1, HSP90AA1, HSP90B1, HSPA5, HSPH1, HUWE1, IGF1R, INPP4B, INTS6, INVS, IQGAP1, IRAK1, IST1, ITGA2, ITGB1, ITGB4, ITPR2, ITSN2,
KAT6B, KCNK6, KDM2B, KDM3B, KHDRBS1, KIAA1671, KIF5B, KMT2A, KMT5B, KTN1, KYNU, LARP4B, LCMT1, LDHA, LGR4, LIN7A, LMBR1, LMNB1, LRIF1, LRP5, LRPPRC, LRRFIP1, LRRFIP2, LSG1, LUC7L3,
LYPD6, MACO1, MACROH2A1, MAP4K3, MAP4K4, MAP4K5, MAPK6, MAPKAP1, MARCHF6, MBD5, MBNL1, MCM3AP, MCU, MDM2, MEA1, MECOM, MED12L, MED13L, MEF2A, METTL2A, MGMT, MIB1, MIDN, MKI67, MMAB,
MON2, MORF4L2, MTDH, MTG2, MTOR, MTSS1, MYH14, MYO1B, MYO6, NAA15, NAALADL2, NALF1, NAP1L1, NCOA2, NCOA3, NCOR2, NECTIN2, NFIB, NOTCH3, NPAS3, NPLOC4, NQO1, NRDC, NRP1, NSD2,
NUCKS1, NUDC, NUFIP2, NUMB, OGA, OSBPL10, OSBPL8, PABPC1, PAFAH1B1, PAPSS2, PCBP3, PCED1B, PCM1, PDIA6, PDPR, PDS5A, PEAK1, PEBP1, PERP, PFKL, PIKFYVE, PILRB, PIP4K2A, PITPNC1, PKIB,
PLCB1, PLEKHA1, PLXNA4, PLXNB2, PNPT1, POLA2, POTEF, PPIG, PPP1CA, PPP1R12A, PPP2R3C, PPP3CA, PRKAA1, PRKCE, PRKCH, PRKDC, PRKRIP1, PRR11, PRRC2B, PRSS23, PSMD2, PSMD6, PSME4, PSMF1, PTEN,
PTGES2, PTGES3, PTK2, PTMA, PTP4A2, PTPN1, PTPN3, PTPRE, PTPRF, PTPRG, PTRH2, R3HDM2, RAB1A, RAB33B, RAB5A, RAB6A, RAD21, RALGAPA1, RANBP17, RBBP4, RBM39, RBPMS, RC3H1, REST, RFX7,
RHOA, RNASE1, RNF149, RNF223, RNF38, RNF43, RPL11, RPL12, RPL13A, RPL15, RPL29, RPL3, RPL31, RPL35, RPL37, RPL8, RPLP1, RPN2, RPS11, RPS14, RPS18, RPS2, RPS3, RPS6, RPS7,
RPS8, RSF1, RSRC1, RTN3, RTN4, SAP130, SBNO1, SCD, SCD5, SEC31A, SENP6, SEPHS2, SETX, SFXN1, SHTN1, SIDT1, SIN3A, SIPA1L1, SIPA1L3, SLC31A1, SLC39A6, SLC43A2, SLK, SMARCA2, SMARCA4,
SMC4, SMG1, SMURF1, SNF8, SNRPD2, SNTB2, SOS1, SPATA13, SPG21, SPPL3, SPTLC2, SREBF2, SRPK2, STAT3, STAU1, STK10, STK24, STRBP, STX8, SUCLG2, SUMF1, SYCP2, SYDE2, SYNCRIP, SYNE2,
SYTL2, TAF3, TANC2, TANK, TAOK1, TAPBP, TARBP1, TAX1BP1, TBC1D9, TBCD, TENM3, TET2, TFB2M, TFF1, TGOLN2, THOC7, THSD4, TJP1, TLK2, TMED9, TMEM150C, TMEM178B, TMEM87A, TMSB10, TMSB4X,
TNRC6A, TNRC6C, TOP1, TOP2A, TOP2B, TOPBP1, TPX2, TRAF3, TRAPPC9, TRIP11, TRPM7, TRPS1, TSC22D1, TTLL10, TUBA1B, TUFM, UBAC2, UBE2E2, UBE2Z, UBL7, UBR5, UBTF, UPF2, USP32, USP9X,
VDAC2, VKORC1, VPS26C, VPS72, VSIG10, WASHC5, XPO4, XPOT, XRCC6, YLPM1, YY1, ZC3H14, ZC3HAV1, ZFAND3, ZFHX3, ZMYND11, ZNF217, ZNF429, ZNF609, ZNF638, ZNF664, ZNF766, ZNF91, ZZZ3

Set: MCF7 JNJ-7706621 10NM 24H
